# SSX2IP

Organism: Homo sapiens
Source: Harmonizome dataset CM4AI KOLF21J CRISPRi Gene Perturbation Atlas
Set type: gene perturbation
Association: gene-gene perturbation associations by differential expression of gene A following perturbation of gene B
Measurement: gene expression by RNA-seq

synovial sarcoma, X breakpoint 2 interacting protein. This gene encodes a protein that binds the cancer-testis antigen Synovial Sarcoma X breakpoint 2 protein. The encoded protein may regulate the activity of Synovial Sarcoma X breakpoint 2 protein in malignant cells. Alternate splicing results in multiple transcript variants. A pseudogene of this gene is found on chromosome 3. [provided by RefSeq, Oct 2009] (NCBI Entrez Gene Database, 117178)

Increased expression (297):
SPOCK2, RSPO3, SLC30A4, FAM86B2, ASPG, GPR21, SLC23A1, SLC39A5, C11orf87, SUSD2, BIRC7, ASMT, NRROS, GSG1, ASB12, LYVE1, LRRD1, NR1H4, FAM167A, CHRND, SLC26A1, SPINK4, NANOS3, HES3, SERPINE3,
CLEC19A, C8orf48, PDZD9, LRRC56, NOTUM, DRP2, DEFB124, ATP1A4, THSD1, GSTT2, SPACA3, RNF39, OIT3, NMUR1, HES2, SLC10A4, STAP1, FGF7, FAM81B, RHOV, VCX, TAS2R10, TDRD6, TDRD9, UBA7,
RGPD4, DLX4, F2, TRIM40, C8orf74, CCDC38, SHE, RIMBP3C, TMEM121, LBX2, FXYD3, SPMIP11, BEND2, A4GNT, MYH6, RHCE, DUSP9, FRG2C, FIMP1, FMO1, APOBEC3H, CYP2C9, LMNTD1, TMPRSS3, PROX2,
SAPCD1, UNC93A, OR56B2, SPMIP3, CIMAP1B, AKAIN1, ARMH2, MAJIN, CFAP97D1, SPATA46, BNIP5, SQOR, DDC, OTOF, GBP3, ASB9, RDH8, CLEC6A, MAL, PTPRH, PRB4, PRB2, RAET1E, P2RY6, FER1L6,
GJA5, TMPRSS11F, TMPRSS11A, RNF17, CD6, LURAP1L, CKM, LIX1, LRRC72, LRRC71, LRRC70, C6, ALG10B, S100G, PRR4, MYOT, KCNT1, RUNX3, SH3TC2, MYH13, KCNAB3, CD96, DNAH12, C10orf71, KCNF1,
SLC6A12, MEFV, CLEC4G, MAB21L1, CYS1, FIBIN, CAGE1, PCDHGA2, APBB1IP, TEKT5, HPX, ADAM7, KLHL41, CST4, POF1B, TESPA1, HSD17B13, TNR, MAMDC4, BTNL9, TSLP, HHLA2, GCOM1, DGCR6, CYP2A6,
ZCCHC12, KLK11, ZFP92, CTRB1, CD27, LOXHD1, SLC25A34, C1orf105, ARHGAP40, MEPE, GBX1, SLC17A6, PSMB9, LRRC24, HLA-DQB2, BCL2L15, MORN5, SCNN1D, FBXL22, MDGA1, LENEP, SAMD5, PTPN22, SLCO2B1, ITGA10,
SEZ6L, CFAP61, EPHA5, TPPP2, SCNN1B, MZB1, IL10RA, LRRC32, ANXA1, KCNH3, PADI1, BLID, HTR4, HSPB2, CD80, ARL11, TRPM1, TMIGD2, NUTM2D, MST1, CARNS1, PRAM1, C5AR2, AHSG, SLC25A41,
GPD1, PCDHGB4, NLRP6, PSD2, RSAD2, OR14A16, DCST1, OR14A2, RP1, WNK4, RPA4, HTR1E, ARC, FGF23, PPP2R5C, SDF2, CRIPTO3, CCDC60, PAN3, ESCO2, JOSD1, MSH3, OSBPL6, ATG13, JAM3,
RGS20, RAD54L, MIER3, C1QTNF7, FLNC, DCAF12L1, PCDHB16, FNDC11, BLOC1S3, NKX3-1, FNDC5, SYCP3, SOWAHD, GPR176, RIC3, MMP2, TRIM41, TK1, CENPC, IGSF11, TJAP1, METTL1, ZKSCAN7, C15orf40, TLK1,
TRAPPC9, EDIL3, STS, SCRG1, ANKRD7, CTSV, PCDH12, QSOX1, PDCD2L, DOP1B, ZFPL1, FHIP2A, EPHA1, CTBS, OTUD6B, GRAMD1C, TMEM63C, GSPT2, SMIM15, SEC61A2, LGI4, ANKRD30BL, CIBAR1, RRM2B, SLITRK4,
ZNF483, CHM, ACBD6, FAH, SNX8, CSTPP1, MRPL48, DNAL1, ARMH4, RNF214, IL18BP, MOCS1, NLGN2, CPSF2, RAB42, PLEKHG6, RUBCNL, TENT5A, PPP1R3B, MNMIP1, AUTS2, RELA

Decreased expression (154):
SLC22A16, FZD9, PRSS50, RUMY1, ENPP6, PCDHGB7, HAL, CDKL4, HPD, AMER2, GABRA4, NAGS, PROB1, CD164L2, PTGER4, KIF12, IRF4, ZIC4, PIGA, MAMSTR, GPR162, TMPRSS5, GABRR2, TEX11, SPHKAP,
ARGFX, PGAM2, PCDHA12, CDH22, SSTR1, KLHL10, LOC122539214, EGR2, RASGRP3, SHISA8, HES4, TM2D1, SH2B1, SKIDA1, EIF4A2, ARF1, GLA, SSU72, TPH2, PPM1M, GPR87, DHDH, CCDC62, H4C1, FBXL13,
RAB18, MFHAS1, MLEC, RPS17, DBF4, BCKDHA, ZMYM5, FNDC10, NME1, RPL15, TMC1, RPL24, AMD1, TUBB3, CAMKK2, ABL1, ZNF713, LENG9, TAF5L, DUSP28, IL20RA, RPS14, CHMP4A, PPP3CA, ZNF844,
TSG101, ANAPC7, PSMC3, HHIP, ABCD1, STAT5A, TMEM130, CA3, SH2D5, FAU, CHMP1A, RNF167, RAD21, PGBD1, ELAVL3, ATG9B, CFAP73, SUMO2, ERP29, ZNF717, NDUFS5, TMEM223, C9orf78, TAF11, PRPF40A,
FTH1, SEM1, TPRA1, POU5F1, ATP6V0E1, QTGAL, FAM221A, BCAS2, TTC23L, DENND1B, RNASEK, EIF2AK4, HVCN1, LEFTY2, LRIG3, PRKCI, CYP46A1, ELL3, ZSCAN30, GPRIN2, UNK, ZNF512B, EIF4A1, MORF4L2, SF3B4,
STK32C, RDX, FOXH1, FUCA1, CKB, ABCC10, BNIPL, SCTR, PPIF, RPLP0, DPCD, NSMCE4A, KATNAL1, CDC14A, SNRPB, LDB2, SMARCC1, PSMA7, PSPH, PRR3, SMARCAL1, POLR2H, HINT1, BECN1, CCDC68,
ACAN, RRS1, DCAF8, UBB
